# Psoriasis vulgaris C0263361 human GSE13355 sample 35

Organism: Homo sapiens
Source: Enrichr library Disease Perturbations from GEO
Set type: genes differentially expressed in disease samples or models against controls
Resource: http://www.ncbi.nlm.nih.gov/geo/

Up-regulated or higher (418):
A2ML1, AADAC, ABCA12, ABHD17C, ACP3, ACP5, ADA2, ADAMDEC1, ADAP2, AIM2, AKR1B10, ALDH3A1, ALOX12B, APOBEC3B, ARSF, ASPM, ATP12A, BCL2A1, BIRC3, BIRC5, BLNK, BMAL2, BUB1B, C12orf56, C12orf75,
C16orf54, C1QB, CARD6, CASP7, CCL18, CCL20, CCL22, CCL5, CCL8, CCNA2, CCNB1, CCR7, CD1B, CD2, CD24, CD27, CD274, CD36, CD3D, CD3G, CD48, CD52, CD8A, CDC20, CDH3,
CDK1, CDKN3, CENPK, CENPW, CEP55, CERS3, CFB, CH25H, CHAC2, CHI3L2, CHRNA9, CKMT1A, CKS2, CLCA2, CLEC7A, CMPK2, CNFN, COL6A5, COL6A6, COMP, CORO1A, COTL1, COXFA4L3, CRABP2, CSF2RA,
CSF2RB, CST7, CTPS1, CTSC, CTSS, CXCL1, CXCL10, CXCL13, CXCL9, CXCR2, CXCR4, CYP4F22, CYP7B1, CYSRT1, CYTIP, DCANP1, DDX39A, DEFB103B, DEFB4A, DEPDC1B, DHRS9, DLGAP5, DNASE1L3, DPP4, DSC2,
DSG3, DUOXA1, EGFL6, EHF, EIF4A3, EPHA2, EPHX3, EPSTI1, ERP27, EVI2A, EVI2B, EZH2, FABP5, FAM110C, FBXO45, FCGR3B, FGFBP1, FMO1, FMO2, FOSL1, FOXM1, FPR3, FUT3, GALNT6, GATB,
GBA1LP, GBP5, GCH1, GDA, GDPD3, GGH, GINS3, GJB2, GJB6, GM2A, GNA15, GPR15LG, GPT2, GRHL3, GSDMC, GZMA, GZMB, GZMK, H4C11, HAL, HAS3, HBA1, HBB, HBD, HBG2,
HCLS1, HLA-DQA1, HMMR, HORMAD1, HPSE, HS3ST3A1, HSD17B2, HTR3A, HYAL4, ICOS, ID1, IDO1, IFI27, IFI6, IGFBP3, IGFL1, IGHG2, IGLC7, IGLV1-44, IGLV2-23, IL10RA, IL2RG, IL32, IL36G, IL36RN,
IL7R, INA, IRF1, IRF7, IRF8, IRF9, ISG15, ISG20, ITK, IVL, JCHAIN, JMJD7-PLA2G4B, JMY, KCNJ15, KCNK6, KIF11, KIF20A, KIF4A, KLHDC7B, KLK10, KLK13, KLK6, KLK8, KLK9, KLRB1,
KPNA2, KRT16, KRT17, KRT25, KRT27, KRT6A, KRT6B, KRT6C, KRT71, KRT78, KRT9, KYNU, LAD1, LAMP3, LAPTM5, LCE3D, LCK, LCN2, LGALS2, LGALS3BP, LINC01094, LOC100288781, LOC100507636, LOC100996579, LRG1,
LTB4R, LTF, LY6D, LY75, LY96, LYZ, MAD2L1, MAPKAPK3, MELK, MFHAS1, MICALL1, MMP12, MMP7, MMP9, MOXD1, MPHOSPH6, MPZL2, MREG, MX1, MXD1, NAMPT, NCAPG, NDC80, NDRG4, NEK2,
NELL2, NFKBIZ, NIPAL4, NLRX1, NMI, NOD2, NR4A2, NT5C3A, NUSAP1, OAS1, OAS2, OASL, P2RY10, P2RY8, PARP9, PBK, PCLAF, PCP4L1, PDZK1IP1, PGM2, PI3, PLAC8, PLAT, PLBD1, PMEL,
PNP, POLB, PPIF, PRC1, PRKCQ, PROM1, PRR9, PRRG4, PRSS1, PRSS27, PRSS3, PRSS3P2, PRSS53, PSMB10, PSMB8, PSMB9, PSME2, PTPRC, PTPRCAP, PTTG1, PYCARD, PYDC1, PYGL, RAB27A, RAB38,
RAB5IF, RGS1, RGS20, RHCG, RPS4Y1, RPS6KB2, RRM2, RSAD2, RTP4, S100A12, S100A2, S100A7, S100A7A, S100A8, S100A9, SAA2, SACK1D, SAMD9, SAMSN1, SASH3, SCO2, SDR9C7, SELE, SELL, SERPINB13,
SERPINB3, SERPINB4, SERTAD1, SFT2D2, SGK1, SH3PXD2A-AS1, SLAMF7, SLC16A10, SLC26A4, SLC26A9, SLC27A4, SLC27A6, SLC38A5, SLC39A2, SLC39A6, SLC5A1, SLC6A14, SLC7A11, SLC7A5, SLPI, SNX10, SOD2, SOX7, SPC25, SPIN4,
SPINK7, SPRR1A, SPRR1B, SPRR2B, SPRR2C, SPRR2G, SPRR3, SPTLC2, SPTSSA, STAT1, STMN2, TAP1, TAPBPL, TCHH, TCN1, TENM2, TGM1, TGM3, THOC3, TIGAR, TIGIT, TK1, TMC5, TMEM117, TMEM165,
TMEM45B, TMEM54, TMEM79, TMEM86A, TMPRSS11D, TMPRSS4, TNFRSF21, TNFSF10, TOP2A, TPBG, TPX2, TRAC, TRBC1, TRIM22, TRIP13, TSPAN10, TTC39A, TTK, TYMP, UBD, UBE2C, UBE2S, UBE2T, UCP2, UGT1A10,
UGT1A4, UGT1A8, UHRF1, ULBP2, UPP1, VCAM1, VMP1, VSIG10L, VSNL1, WFDC12, WNT5A, ZBED10P, ZC3H12A, ZC3H12D, ZG16B, ZIC1, ZSCAN31, ZWINT

Down-regulated or lower (182):
ACKR4, ACOT2, ACSBG1, ACTA1, ADIPOQ, ADRB2, AGR3, AGT, AGTR1, ALOX15B, ANKRD20A9P, ANKRD33B, AQP9, ARRDC4, ASAP2, BCAR3, BEX5, BMP2, BPY2, BTBD16, BTC, C11orf52, C14orf132, C1QTNF7, C3orf52,
C5orf46, CAMSAP3, CCL27, CCND1, CD1A, CD207, CD34, CDHR1, CEACAM6, CHP2, CLDN1, CLDN23, CLDN8, COBL, CORO2B, CRYAB, CTAGE8, CTNNBIP1, CUX2, CYP2J2, CYP39A1, DACH1, DGAT2, DKK1, DLK1,
EEF2K, ELL3, ELMOD1, ELOVL3, EMX2, F3, FABP7, FADS1, FAR2, FBXO17, FCGBP, FLG, FLG2, FNDC1, FOS, FOXC1, FOXQ1, GAL, GAN, GATA3, GDPD2, GLDC, GNAL, GREM1, GREM2,
GSTT2, H19, HAO2, HLA-DQB2, HOTAIR, HOXA10, HOXB2, HOXC10, HOXC6, HOXC9, HS3ST6, HSD11B1, HSPA2, ID4, IGFL2, IL37, IL38, INSIG1, KPLCE, KRT10-AS1, KRT31, KRT77, KRT79, LCE1B, LCE1E,
LCE2B, LGR5, LINC00339, LNX1, LOC100130476, LOC100131564, LOC100190986, LOC100272216, LOC100287497, LOC100287572, LOC100288092, LOC100506098, LOC100506948, LOC100507273, LOC100509683, LOC101927164, LOC284023, LOC338667, LORICRIN, LRP4, LYVE1, MCOLN3, MFAP5, MOGAT1, MSMB,
MSMO1, MT1X, NAP1L2, NPTX2, NUAK1, OLAH, OSR2, PAIP2B, PAXIP1-DT, PCK1, PHYHIP, PIK3C2G, PIP, PKIB, PM20D1, PNMA8A, PNPLA3, POSTN, PTPN21, RAI14, RARRES1, RFESD, SAPCD1, SCEL, SCGB2A1,
SCRG1, SDC4, SERPINA12, SERTM1, SHISA2, SLC22A15, SLC46A2, SLC47A1, SLITRK6, SMIM10L2B, SPAG1, SPRR4, STAC, STXBP6, SVIP, SYT8, TGFBR3, THRSP, TLCD4, TMEM97, TNNT1, TRAM1L1, TSPAN8, TUFT1, WIF1,
ZBTB16, ZDHHC11, ZNF415, ZNF43, ZNF514, ZNF559, ZNF658

Study: GSE13355
